Fmrp Export N6-Methyladenosine-Containing Mrnas GSE133724 2
Homo sapiens, Enrichr library RNAseq Automatic GEO Signatures Human

Study: GSE133724
Set type: genes differentially expressed between conditions of a GEO RNA-seq study

Up-regulated or higher (250):
ABHD16A, ABHD4, AC010970.2, AC093616.4, AC104534.3, AC109486.1, ACADS, ACTN1, ACVR1C, AGAP1, ALDH1L2, ANP32B, ANXA11, AP000350.10, AP1B1, ARHGDIA, ARL2, ARMC5, ARMCX7P, ASNS, ASRGL1, ATF3, ATF4, ATF6B, ATP5MF-PTCD1,
B3GAT2, BBLN, BCAP29, BCAT1, BCAT2, BEX4, BIRC5, BMS1P7, BNC2, C19orf48P, C1orf198, C9orf85, CA12, CA2, CA8, CAMK4, CASP9, CDK2AP1, CDT1, CHAC1, CITED1, CLIC4, CPEB2, CPM, CR848007.2,
CTB-63M22.1, CTBP1, CTC-432M15.3, CTD-2021K4.1, CTH, CYSTM1, DARS1, DDIT4, DDR2, DEPTOR, DIP2C, DLL1, DMKN, DNAJA3, DNAL4, DYNLT3, ECSIT, EDEM2, EEF2, EIF1AX, EIF2S2, EIF2S3B, EIF4EBP1, FAM156B, FAM53B,
FBLIM1, FBXL14, FBXL22, FECH, FGFR3, FO538757.1, FOXH1, GARS1, GPT2, GRAMD1C, GRPEL2, GSN, GTF2F1, GTF3C5, H2BC12L, HELZ2, HIRA, HLA-E, HNRNPA1L3, HSD17B12, HTATIP2, IBA57, IFRD1, IGSF3, ISG15,
ISL2, ISOC1, JAKMIP2, KCTD11, KIAA1217, LARS2, LGMN, LOC102724560, LRATD2, LSM7, LYSMD1, MAP7, MCTP1, METTL25B, MICAL2, MOCS1, MORF4L2, MRPL50, MRPL9, MTFMT, MTHFD2, MYH9, MYO1D, NAIP, NDUFA5,
NDUFAF3, NEFL, NEURL1B, NFIC, NHSL1, NOB1, NOC4L, NPIPB4, NRGN, NSUN5, OVCA2, PAIP2, PALM2AKAP2, PAQR5, PCK2, PDLIM5, PEF1, PI4KAP2, PIK3R2, PITPNC1, PITPNM1, PKIB, PLRG1, PMAIP1, PNP,
POLR3C, PPIP5K1, PPM1F, PPP2R1A, PRSS16, PSAT1, PWP2, RAB10, RALA, RANGAP1, RAPGEF5, RGPD8, RIPK2, RNASE4, RNASEK-C17orf49, RNF26, RNF34, ROR2, RP1-130H16.18, RP11-111F5.5, RP11-137J7.3, RP11-244H3.4, RP11-366M4.11, RP11-38C17.1, RP11-452G18.2,
RP11-466H18.1, RP11-577H5.5, RP11-756P10.3, RP11-77K12.1, RP3-403A15.5, RPL23AP7, RPL28, RPL41P2, RPS15, RSL24D1, RUMY4, SAE1, SARNP, SEMA3F, SESN2, SEZ6L2, SGTA, SH2B1, SH2B3, SH3KBP1, SHMT2, SKP1P1, SLC17A7, SLC1A1, SLC37A1,
SLC37A4, SLC38A2, SLC3A2, SLC6A9, SLC7A1, SLC7A11, SLC7A5, SMG1P2, SMG1P6, SND1, SNRPFP1, SNX5, SOCS2, SORD, SPATA6L, SPATS2L, SPIN3, SSU72, STC2, STK40, TARBP2, TBC1D8, TECR, THOC3, TMED7-TICAM2,
TRAF3, TRIM38, TRIM4, TSC22D3, TSLIG2, TSPAN18, TTC33, TTC7B, TUBA1A, TUBBP5, TXNIP, UBE2F-SCLY, UBE2I, UBE2Q2, UBXN6, UQCRFS1P1, USP32P1, VAMP7, VLDLR, ZBTB45, ZBTB45P2, ZC3H12A, ZNF462, ZNF829, ZNRD2

Down-regulated or lower (250):
AC006486.9, AC023283.1, AC026348.1, AC090094.1, AC114755.7, AC254944.1, ADAM21, AF011889.5, AFG2A, AKAP11, AL513122.2, ANKRD46, AP4S1, ARHGAP21, ARL10, ATAT1, ATP1B1, ATP5F1A, ATP6AP2, ATP9B, BACE1, BAG5, BLOC1S5-TXNDC5, BMAL2, BMPR2,
BMS1P2, BNIP3P1, BPNT2, BRIX1, BTBD7, C8orf44-SGK3, CBFB, CBL, CBX5, CCND1, CCNG2, CD2AP, CDK13, CDK5, CDKL1, CDKL5, CDON, CDRT4, CDS1, CEP55, CEP89, CH17-258A22.4, CHORDC1, CLCN6, CLMN,
CLSPN, COL2A1, CPEB4, CRMP1, CTD-2132N18.3, CTD-2287O16.1, DAPL1, DCAF17, DNAH14, DNAJA1, DPY19L3, DSCC1, DSP, E2F2, E2F6P1, EFCAB14, ENO1P4, EPHA4, EPOP, ERMARD, EXO1, EXTL3, FAF2, FAM131A, FAM149B1,
FAM187A, FANCI, FMR1, FN1, FNIP2, FRS2, GAS1, GATD3, GGA2, GLS, GMPSP1, GNG10, GNS, GOLGA8B, GORAB, GOT2P2, GPC3, GPHRB, GSDMB, GYG2, HMGCS1, HNRNPH1, HSPA5, HSPA8, HYCC1,
IDH1, IDI1, IGFBP5, INSIG1, INTS3, ITGAV, ITGB1, ITPRID2, ITSN2, KBTBD8, KCTD2, KDM2A, KIF5C, KLF3, KMT2A, MAGED2, MAGED4, MAP1A, MAPK1, MDC1, MED13, METAP1D, MFAP2, MNMIP1, MPZL1,
MRTFB, MSH5, MSMO1, MTOR, N4BP2, NBPF14, NBPF15, NBPF19, NCOA1, NCOA6, NDUFB3, NOMO3, NPIPB5, NUP153, NUP155, NUTM2D, NXPE3, OAZ2, OSTM1, OTUD4, PALS2, PANK3, PAXIP1, PCDH18, PCDH9,
PDK1, PHF13, PHF23, PIK3C2A, PLAT, POMK, POU6F1, PRDM4, PRELID1P1, PRNP, PRPF4, PSMB1, PSPC1P2, PTMA, PUS3, RADX, RAPGEF6, RECK, ROBO1, RP11-146B14.1, RP11-15K19.2, RP11-274B21.4, RP11-611O2.3, RP11-673E1.3, RP11-756A22.7,
RP11-793H13.10, RP5-1022E24.6, RP5-994D16.12, RPL17-C18orf32, RPL23AP2, RPL36A, RPS3AP26, RRAGC, RSKR, RUMY3, SACS, SAMHD1, SAR1B, SCARB2, SCML2, SERINC3, SETD5, SF1, SFMBT1, SLC22A17, SLC35B2, SLC35D4, SLC39A6, SLC60A2, SLC67A2,
SLC9A6, SLTM, SMG1P3, SMIM11B, SMYD2, SOCS6, SPEN, SQLE, SRRM2, SSBP3, STAG3L3, SULT1B1, SYNM, SYT2, TGFBR1, TICAM2, TIGD7, TJP2, TMEM245, TMSB15A, TMSB15B, TMX2-CTNND1, TOP2A, TRABD2B, TTPAL,
TWF1, TYMS, UBE4B, UHMK1, URB2, USP32P2, VSTM4, YAP1, ZBED8L, ZDBF2, ZDHHC20, ZNF121, ZNF234, ZNF281, ZNF37A, ZNF407, ZNF562, ZNF569, ZNF570, ZNF608, ZNF658B, ZNF724, ZNF782, ZNF79, ZNG1A
